Organism: Mus musculus
Source: Enrichr library Disease Perturbations from GEO
Set type: genes differentially expressed in disease samples or models against controls
Resource: http://www.ncbi.nlm.nih.gov/geo/

Up-regulated or higher (272):
1200015M12Rik, 1200016E24RIK, 3000002C10Rik, 3930401B19Rik, Abca8a, Acta1, Actb, Actn3, Adam9, Adss1, Akr1a1, Aldh1a1, Aldoa, Ankrd1, Ankrd23, Anxa3, Anxa5, Apoe, App, Aqp1, Asb5, Atp2a1, Atp5if1, Atp5mc3, Atp5mk,
BC094435, Bgn, Bicc1, Bsg, Capzb, Casq2, Ccl21a, Ccn2, Ccn5, Ccnd1, Cfh, Chmp4b, Cilp, Clic5, Col3a1, Col4a1, Col4a2, Col5a2, Col8a1, Comp, Comt, Cox6a1, Cpxm2, Crip1, Cst3,
Ctnnb1, Ctsb, Ctsd, Ctsl, Ctss, Ctsz, Cygb, Dazap2, Dcn, Ddit4, Ddit4l, Dennd5a, Dhrs7c, Dnaja2, Dpysl2, Drap1, Dstn, Dynlrb1, E430024C06RIK, Eef1a1, Efhd2, Ehd4, Eif2s2, Eif3e, Eif4a1,
Eif4ebp1, Elob, Emcn, Emp1, Enah, Eno1b, Eno3, Ero1a, Esd, F2r, Fat1, Fau, Fbln5, Fbn1, Fstl1, Fth1, Ftl1, Fxyd6, Gapdh, Gask1b, Gdf15, Gdpd3, Gm10269, Gm12508, Gm13363,
Gm16374, GM19420, Gm4076, Gm5526, Gm5805, Gpd1, Gpi1, Gpt2, Gpx1, Gpx3, Gpx4, Gsto1, H1f2, Haus8, Hba-a2, Hbb-b1, Ifitm2, Ifitm3, Igfbp7, Itgb5, Itgbl1, Ivns1abp, Jpt1, Lgals1, Lgals3,
LHFP, LOC100044627, LOC630855, Loxl1, Ltbp4, Lum, Ly6c1, Meox1, Mfap4, Mfap5, Mgp, Morf4l1-ps1, Morf4l2, Mpc1, Pfn2, Mrpl33, Mrps34, Msn, Msrb1, Mybpc2, Mybpc3, Myh7, Myl12a, Myl6, Myl9,
Myom1, Nars1, Naxe, Ndrg4, Ndufs5, Ndufv2, Nmrk2, Nppa, Nppb, Nptn, Id3, P4hb, Park7, Pcolce, Pdgfrb, Perp, Pfn1, Pgam2, Pgk1, Phka1, Phlda1, Picalm, Pkm, Postn, Ppia,
Ppib, Ppp1r3c, Prkab2, Prkar1a, Pkd2, Prnp, Prxl2b, Psma5, Psmb10, Psmd8, Ptp4a2, Ptp4a3, Pvalb, Pmp22, Rab2a, Rasl11b, Rbm3, Rbp1, Rcan1, Retreg1, Rgcc, Rgs5, Rhoq, Rnaset2b, Rpl10,
Rpl10a, Rpl12, Rpl13, Rpl13a, Rpl18a, Rpl19, Rpl21, Rpl22l1, Rpl24, Rpl28, Rpl3, Rpl31-ps17, Rpl34, Rpl36a, Rpl37a, Rpl37rt, Rpl39, Rpl4, Rpl7a, Rpl8, Rplp1, Rps11, Rps12, Rps14, Rps15,
Rps25, Rps27a, Rps28, Rps5, Rras, Rsph3b, Rtn4, S100a1, S100a11, S100a13, S100a6, Sar1b, Saraf, Selenof, Selenow, Serpina3n, Serpine1, Serpinf1, Serping1, Sfrp2, Sgk1, Slc25a5, Smyd2, Sorbs2, Sparc,
Sparcl1, Spry1, Sptan1, Sqstm1, Svep1, Synpo2l, Tax1bp3, Tgm2, Thbs4, Timm17a, Timp3, Tmbim1, Tmsb4x, Tnfrsf12a, Tnip1, Tnnt2, Tpi1, Tpm4, Trim54, Ugp2, Vim, Wwtr1

Down-regulated or lower (328):
2310040G24Rik, 6720475J19Rik, Aamdc, Abcc9, Acaa2, Acad11, Acadm, Acads, Acadvl, Acat1, Aco2, Acsl1, Actc1, Actn2, Acyp2, Adprhl1, Aldh6a1, Alpk3, Amd1, Anapc13, Ank, Ankrd2, Ano10, Ap4s1, Apbb1,
Apobec2, Apoo, Asb11, Asb15, Atp1a2, Atp2a2, Atp5f1a, Atp5f1b, Atp5f1e, Atp5mc1, Atp5mc2, Atp5me, Atp5mf, Atp5pb, Atp5pd, Atp5pf, Bag1, Bckdhb, C1qbp, Calr, Cap2, Carnmt1, Cavin2, Ccng1, Cct6a,
Cd81, Cdh2, Cfd, Chchd2, Ckm, Ckmt2, Cmya5, Coq2, Coq7, Coq8a, Corin, Cox17, Cox4i1, Cox5a, Cox6a2, Cox6c, Cox7a1, Cox8b, Coxfa4, Cpt2, Creg1, Crip2, Cryab, Cs, Csrp3,
Cyb5a, Dbi, Decr1, Dgat2, Dlat, Dap3, Dpt, Dusp1, Dynlt1a, Ech1, Echs1, Eci1, Eci2, Egln1, Egr1, Eif1, Eif4a2, Emg1, Endog, Entpd5, Ephx2, Erh, Etfa, Etfb, Etfdh,
Fabp3, Fabp4, Fam174b, Fastk, Fgf1, Fh1, Fhl2, Fhod3, Fitm1, Fitm2, Fkbp3, Flnc, Fmc1, Fnta, Fos, Fsd2, Fxyd1, G0s2, Gabarap, Gatd3a, Gcsh, Gja1, GM19558, Gm8225, Gm9790,
Got1, Got2, Gpam, Grcc10, Gsn, Gstk1, Gstp1, H19, H2bc13, H2bc4, H3f5, Hadh, Hadha, Hadhb, Hccs, Hcfc1r1, Hhatl, Hint1, Hint2, Hk2, Hmgn2-ps1, Hopx, Hrc, Hsdl2, Hsp90ab1,
Hsp90b1, Hspa5, Hspb6, Hspb7, Hspd1, Hspe1, Hsph1, Idh2, Idh3g, Ift81, Il15, Immp1l, Immt, Iqschfp, Itgb1bp2, Ivd, Kcna7, Kdg4, Klhl30, Klhl41, Lclat1, Ldb3, Ldhb, Lmcd1, Lmod2,
Lmod3, LOC100505088, Lpl, Lrrc2, Ly6a, Macrod1, Maob, Map1lc3a, Map7d1, Mcee, Mcrip2, Mdh1, Mdh2, Mef2c, Mlf1, Mlip, Mmut, Mpc2, Mrpl18, Mrpl39, Mrpl42, Mrpl51, Mrpl55, Mrps16, Mrps21,
Mrps28, Mt1, Psap, Mtfp1, Mup7, Mybpc1, Myh2, Myh6, Myl2, Myl7, Mylk3, Myot, Myoz2, Ndufa1, Ndufa10, Ndufa11, Ndufa13, Ndufa2, Ndufa3, Ndufa5, Ndufa6, Ndufa7, Ndufa8, Ndufa9, Ndufb10,
Ndufb11, Ndufb3, Ndufb4c, Ndufb5, Ndufb7, Ndufb9, Ndufc1, Ndufs1, Ndufs2, Ndufs6, Ndufs7, Ndufs8, Ndufv1, Ndufv3, Neat1, Nexn, Nfe2l1, Nnt, Nudt7, Nudt8, Obscn, Oxct1, Pabpc4, Padi2, Pah,
Paip2, Pdha1, Pdk4, Pfdn6, Pfkm, Phpt1, Phyh, Pkig, Plin5, Pln, Ppa2, Ppm1k, Ppp1r27, Ppp2r3a, Pptc7, Prdx2, Psmc5, Psme1, Ptgds, Ptpn3, Pttg1, Pxmp2, Retnla, Romo1, Rpl3l,
Rplp0, Rps2, Ryr2, Cd36, Sdha, Sdhb, Selenbp1, Sgcg, Slc25a11, Slc25a34, Sln, Smim8, Smtnl1, Snrpe, Snx3, Sod2, Sord, Spop, Sspn, Stac3, Sucla2, Suclg1, Suclg2, Sumo2, Tacc2,
Tcap, Tcp11l2, Tmem126a, Tmem65, Tnni3, Tnnt3, Tpm2, Trp53inp2, Tsc22d1, Tspan3, Ttll1, Tuba4a, Txlnb, Txnip, Ube2b, Ucp3, Unc45b, Uqcc6, Uqcr10, Uqcr11, Uqcrc1, Uqcrc2, Uqcrfs1, Uqcrh, Vcp,
Vldlr, Xirp1, Yipf7

Gene list: Congestive heart disease C0018802 mouse GSE2236 sample 258
Study: GSE2236
